Organism: Homo sapiens
Source: Harmonizome dataset LINCS L1000 CMAP CRISPR Knockout Consensus Signatures
Set type: gene perturbation
Association: gene-gene associations by differential expression of gene A following perturbation of gene B
Measurement: gene expression by L1000 assay

Increased expression (249):
LPAR1 MAGEA3 GNAS GOLGA8A HOPX TYRP1 GOLGA8H SRPX LRRC17 IKBKE E2F2 MAP7 MNAT1 GRIA2 GATM TOX ENPEP PDGFRA ADAMDEC1 MAGEA12 TUBB4B FABP7 TFF3 RGS5 LRIG1
OXA1L SCGB1D2 PNMA2 COL6A2 EFNB2 NEAT1 CXCL12 PDGFRL FST REV3L SCG5 IARS2 ABHD6 SPINT2 NRCAM POSTN ANKRD27 XIC SST TPI1 AURKB NUSAP1 CXCL14 FCGBP HMGB3
DLK1 RFTN1 AMDHD2 MAF MTUS1 UGT2A3 UGT2B28 SCGB2A2 G3BP1 GCH1 MBL2 HAL IMPA2 THBS2 MAGEA1 PTGER4 OSBPL1A NFKBIE EMID1 CLEC2B ASPN CALML5 PLXNC1 RB1 MTCL1
MFAP5 VAPA COL3A1 RHOBTB1 SCGB2A1 IFI27 PLPP2 IFRD2 CNR1 IGFBP2 EDN3 HSD17B2 SPRY2 OLFML2A PLS1 CANT1 CXCL5 PRKD3 CPNE1 SMPDL3A SPIB UGT2B17 ZNF589 MAPK13 KRAS
SI PXMP2 BTBD1 SH3BP4 GINS1 CDCA4 MMP1 IRX5 H2AX LAMC1 TMEM176A EFHD1 MRPL23 MEN1 SRM UQCRC1 SMYD3 UAP1L1 TCF4 PLXNA1 ESR1 PCOLCE2 CEP57 PRSS3 SMYD2
HNRNPL PDIA3 ITM2A ELAPOR1 GNG11 AQP4 KCNE4 TEX30 CD320 TBC1D4 FMO1 NELFB FGF1 SLC46A3 PLEKHJ1 GULP1 ISOC1 SURF1 CRIP1 VWA8 PACSIN3 TACC3 EPRS1 CAPN6 CRABP1
PPIF APOC2 ZEB2 MB PAM LOXL2 GALNT6 TNIP2 SLC75A1 FUT8 IGF2BP3 EIF4A3 SMURF2 NSL1 ADAMTS5 NDUFAF3 PKM PFN2 RYR3 SULT1C2 P2RY14 PRKAR2A CTNND1 TIMM17B RGS4
SUCLG2 TIMM8B ERLIN2 CX3CR1 CXCR5 SSNA1 POLR2I NOVA1 PTHLH GAS1 TARDBP ARHGDIA PTTG1 RASGRP3 HSD17B11 PIGT USP48 ISL1 HEBP2 PMP22 CHRNA9 RPS5 TSPAN4 FABP5 NPAS3
RGS19 ATRAID SLC25A46 EFHD2 DRC9 COMMD8 URM1 RIPOR2 HEY1 NELL1 ARHGAP29 PHB2 RGS13 PLTP AUTS2 EVA1B QDPR NDUFC1 PTPRM RAB2A SLC5A6 MTG1 TPH1 SLC18A1 LYPLA1
CCL21 MAB21L1 ANP32E SHQ1 CHKA CHCHD7 DGKZ PSMB7 PTOV1 PMP2 TIMM22 HAMP GCG PROM1 CHGA CAVIN3 NDUFB1 ACTR5 CYB5R2 UCHL1 ANXA6 DMD SLC4A4 DAZAP1

Decreased expression (250):
S100A9 S100A8 SIRT3 CASP10 CYP1B1 MMP7 GRB7 CYP4B1 CHRDL1 CEACAM6 MX1 LAMP3 G0S2 CFB H2AC6 ITGA6 SELENBP1 MCOLN1 BEX1 IL7R TNFSF10 PDZK1IP1 SERPINA1 CRYAB RPS4Y1
HLA-DQA1 CCN2 LCN2 TACSTD2 ST6GAL1 YME1L1 ARG2 NFATC3 ID4 SEC62 SRC BTG2 CHI3L1 LCP1 NEFH PRKCB CA2 H2BC5 TMPRSS2 S100A2 ABHD4 MNDA POLR2D ATF3 PSAP
INAVA PHLDA2 SPOCK2 ADGRG2 TGM2 TGFBI PHLDA1 PGGHG DEFB1 AQP9 MMP10 BAMBI BID S100A12 SERINC5 DIXDC1 PTGS2 NCF2 MDM2 SCGB1A1 PSAT1 FRS2 MGLL BTG1 CXCR4
CLDN1 MAFB H2BC9 BLVRB SYT1 EGR2 EMP2 DAXX COQ8A CX3CL1 MPP1 AKR1C2 RTN4 ACP3 CLDN4 GORASP2 SLC7A11 IDO1 VAMP8 TUBB2A CCL4 C4BPA IL1RN CD55 AHSP
GNPTAB ACSL1 IVNS1ABP GMPR PID1 SEZ6L2 EIF1AY NRIP3 ELF3 NUDT4 LAMB3 CNPY3 NELL2 SERPINB9 IFI44L SPON1 ASS1 NPY1R GDF15 ETFB LYPD1 SOWAHC LBH CEACAM5 COL4A2
LST1 NDNF HAT1 METAP2 YIPF3 CDKN1A SLC4A1 ASNS SYBU RSAD2 CSTA DNAJC12 DLX2 STK38 GPRC5A LEF1 NKX3-1 KLK2 CHKB AKR1C1 STEAP3 SLPI HP FZD5 STAM
CFI BLNK ZBTB35 FGFR2 TSPAN13 H2BC12 DHRS9 TCF7 RNF11 CEACAM7 SDC2 CCL14 PF4 EGR1 DUOX2 SLC30A1 KYNU TBC1D9 FCN1 CAPG NAMPT VDAC1 HBD TMC5 TARS1
SSB AMMECR1 USP15 CCR2 FBXW7 SERPINB8 UBXN7 CREB3L2 UBE2H STK38L ORM1 EMP1 KDM5D TUBA4A RAB21 C5AR1 NPTXR ORC4 RCOR1 SLC43A3 ZDHHC11 TSPAN31 CES1 TGFBR2 CAMK1
KRT17 CTSH PENK CRIP2 LTB THOC2 CEP68 LITAF NIPBL ALOX5 CAV1 XPO7 GRB14 ELL2 STK10 VEGFA EZR RGCC STAP2 AZGP1 HNMT KIAA0513 TRIB2 CRISP3 GADD45A
LRRFIP1 PCP4 CD38 COL4A6 ELN PTPN13 PDK1 DAPK1 RAB13 CAST RASA4 EPB42 FCER1A BIRC3 PPL FAIM IFI44 ACKR1 BPGM CLCA4 SNX13 SAMD9 CRYM H1-2 GARS1

Gene set: GJD2
Link: https://ncbi.nlm.nih.gov/gene/57369
